AD-49-MG76_0.1uM
Homo sapiens, Harmonizome dataset NIBR DRUG-seq U2OS MoA Box Gene Expression Profiles

Dose=0.1uM, Clozapine, 5-HT2 Antagonists;Dopamine D4 Antagonists;ADRA1B gene inhibitor targeting ADRA1B, CHRM5, DRD4, HTR1E, HTR1F (Novartis, 135398737)

Link: https://pubchem.ncbi.nlm.nih.gov/compound/135398737
Set type: drug perturbation
Association: gene-drug perturbation associations by differential expression of gene following drug perturbation
Measurement: gene expression by RNA-seq

Decreased expression (1):
MAPK6
